# CPC006 DV90 6H-bml-259-80.0

Organism: Homo sapiens
Source: Enrichr library LINCS L1000 Chem Pert
Set type: genes differentially expressed after treatment with a drug or compound
Resource: https://clue.io/

Up-regulated or higher (75):
- NRXN2 (neurexin 2)
- DLEC1 (DLEC1 cilia and flagella associated protein)
- RACGAP1 (Rac GTPase activating protein 1)
- PPIA (peptidylprolyl isomerase A)
- HTR5A (5-hydroxytryptamine receptor 5A)
- TCF12 (transcription factor 12)
- CALU (calumenin)
- LHCGR (luteinizing hormone/choriogonadotropin receptor)
- ZNF83 (zinc finger protein 83)
- RBPMS (RNA binding protein, mRNA processing factor)
- ADCY1 (adenylate cyclase 1)
- NXT1 (nuclear transport factor 2 like export factor 1)
- CAPG (capping actin protein, gelsolin like)
- PREPL (prolyl endopeptidase like)
- TBC1D1 (TBC1 domain family member 1)
- MVB12B (multivesicular body subunit 12B)
- PIGF (phosphatidylinositol glycan anchor biosynthesis class F)
- P2RY2 (purinergic receptor P2Y2)
- KIRREL1 (kirre like nephrin family adhesion molecule 1)
- ENDOU (endonuclease, poly(U) specific)
- RTF1 (RTF1 homolog, Paf1/RNA polymerase II complex component)
- IFT81 (intraflagellar transport 81)
- GABPB1 (GA binding protein transcription factor subunit beta 1)
- FBXO9 (F-box protein 9)
- TERF1 (telomeric repeat binding factor 1)
- IDH3A (isocitrate dehydrogenase (NAD(+)) 3 catalytic subunit alpha)
- INHBE (inhibin subunit beta E)
- L1CAM (L1 cell adhesion molecule)
- AAK1 (AP2 associated kinase 1)
- HTR2C (5-hydroxytryptamine receptor 2C)
- PLPP1 (phospholipid phosphatase 1)
- KRT31 (keratin 31)
- COL1A1 (collagen type I alpha 1 chain)
- GNAT1 (G protein subunit alpha transducin 1)
- HUS1 (HUS1 checkpoint clamp component)
- PPFIBP2 (PPFIB scaffold protein 2)
- FKBP14 (FKBP prolyl isomerase 14)
- RBCK1 (RANBP2-type and C3HC4-type zinc finger containing 1)
- IL22RA1 (interleukin 22 receptor subunit alpha 1)
- CAPN10 (calpain 10)
- PTPRB (protein tyrosine phosphatase receptor type B)
- IL13RA1 (interleukin 13 receptor subunit alpha 1)
- LY75 (lymphocyte antigen 75)
- POU3F2 (POU class 3 homeobox 2)
- APOA1 (apolipoprotein A1)
- ZNF287 (zinc finger protein 287)
- XBP1 (X-box binding protein 1)
- ZNF821 (zinc finger protein 821)
- GP2 (glycoprotein 2)
- DNTTIP2 (deoxynucleotidyltransferase terminal interacting protein 2)
- HTR3A (5-hydroxytryptamine receptor 3A)
- IL17RC (interleukin 17 receptor C)
- COPS7B (COP9 signalosome subunit 7B)
- HUNK (hormonally up-regulated Neu-associated kinase)
- FAM234B (family with sequence similarity 234 member B)
- ART3 (ADP-ribosyltransferase 3 (inactive))
- MYOZ1 (myozenin 1)
- CCL17 (C-C motif chemokine ligand 17)
- MYO1F (myosin IF)
- PLEKHH3 (pleckstrin homology, MyTH4 and FERM domain containing H3)
- NOS2 (nitric oxide synthase 2)
- BAZ2A (bromodomain adjacent to zinc finger domain 2A)
- RTN3 (reticulon 3)
- P2RY14 (purinergic receptor P2Y14)
- NFYA (nuclear transcription factor Y subunit alpha)
- RB1 (RB transcriptional corepressor 1)
- NOX4 (NADPH oxidase 4)
- NRP1 (neuropilin 1)
- OLFML2B (olfactomedin like 2B)
- ABCA5 (ATP binding cassette subfamily A member 5)
- NPHS1 (NPHS1 adhesion molecule, nephrin)
- GNA11 (G protein subunit alpha 11)
- DEFB1 (defensin beta 1)
- MFNG (MFNG O-fucosylpeptide 3-beta-N-acetylglucosaminyltransferase)
- CYP3A43 (cytochrome P450 family 3 subfamily A member 43)

Down-regulated or lower (78):
ABCB6 ABHD2 ADCY9 AGL APOOL ARHGAP35 ARHGEF3 ARIH1 ARRB2 ASF1B ASIC2 ATP2C1 ATXN3L ATXN7L1 AURKA AVIL BAMBI BNC2 CD36 CDC42EP1 CDK10 CLCNKB CMKLR1 DDX60 DENR
DNAH3 DUSP7 DYRK2 ECEL1 EDA2R EN1 EPB41L2 EPHA3 ERC2 EXT1 GATA3 GYPA HLF HTRA1 ICAM3 ILK PCM1 PHKB PKLR PLOD3 PLP1 PLS3 PLXDC1 PLXNA1 PODNL1
PODXL POLR3F RFPL2 RFX1 RGS5 RNASEH2A RPL18 RPL31 SERPINB3 SIKE1 SLC22A1 SLC22A5 SLC30A10 SLC38A6 SLC38A7 SLC3A2 SNAPC3 SOD2 SOX11 SPINK2 SPPL2B SQLE SRC SRGN SRPK3
SSTR3 TSPAN3 TWF2
